CPC013 MCF7 24H-s1040-10.0
Homo sapiens, Enrichr library LINCS L1000 Chem Pert

Set type: genes differentially expressed after treatment with a drug or compound
Resource: https://clue.io/

Up-regulated or higher (58):
TCERG1, CBLL1, APEH, ARID5B, HLA-DMA, C2CD5, ING1, SMC1A, ITGB1BP1, ADCY2, COL8A2, TBC1D1, ZDHHC11, NRXN2, ASMTL, HSD17B11, ITGAE, ABCF2, GREM2, CALM1, ADA, GYS1, FOXF1, SMNDC1, KRT5,
CACNG5, CCNH, UBQLN2, APOE, CFH, ADH5, ASRGL1, FAM13B, HEMK1, LINC01565, FAIM, ADRA2A, C11orf71, ALG8, SPAG7, HNRNPH2, IDUA, CACNG4, PRCP, CCDC59, ACACA, INF2, GRID2, JPT2, SNCA,
TRIM13, HNF4G, EBP, ARMCX6, CCL25, CCR9, GNL3L, FBXL12

Down-regulated or lower (48):
- PTGER4 (prostaglandin E receptor 4)
- APBB2 (amyloid beta precursor protein binding family B member 2)
- DAPK3 (death associated protein kinase 3)
- DUSP4 (dual specificity phosphatase 4)
- ATP8B4 (ATPase phospholipid transporting 8B4 (putative))
- COL5A1 (collagen type V alpha 1 chain)
- CXCL2 (C-X-C motif chemokine ligand 2)
- EML3 (EMAP like 3)
- HNRNPL (heterogeneous nuclear ribonucleoprotein L)
- PHGDH (phosphoglycerate dehydrogenase)
- FLJ11292
- CASQ2 (calsequestrin 2)
- TUBB6 (tubulin beta 6 class V)
- ARL1 (ARF like GTPase 1)
- CLCN7 (Cl-/H+ antiporter 7)
- GMNN (geminin DNA replication inhibitor)
- KIFBP (kinesin family binding protein)
- BCL6 (BCL6 transcription repressor)
- GRB10 (growth factor receptor bound protein 10)
- CBFA2T2 (CBFA2/RUNX1 partner transcriptional co-repressor 2)
- HADHA (hydroxyacyl-CoA dehydrogenase trifunctional multienzyme complex subunit alpha)
- IKBKE (inhibitor of nuclear factor kappa B kinase subunit epsilon)
- FOLH1 (folate hydrolase 1)
- NOTCH1 (notch receptor 1)
- PAFAH1B3 (platelet activating factor acetylhydrolase 1b catalytic subunit 3)
- TIMM17B (translocase of inner mitochondrial membrane 17B)
- ARF6 (ARF GTPase 6)
- B3GAT3 (beta-1,3-glucuronyltransferase 3)
- HFE (homeostatic iron regulator)
- GUCY1A2 (guanylate cyclase 1 soluble subunit alpha 2)
- SLC35F2 (solute carrier family 35 member F2)
- DOCK6 (dedicator of cytokinesis 6)
- GNB5 (G protein subunit beta 5)
- CASP10 (caspase 10)
- ASGR1 (asialoglycoprotein receptor 1)
- EED (embryonic ectoderm development)
- FBXW4P1 (F-box and WD repeat domain containing 4 pseudogene 1)
- ADCY1 (adenylate cyclase 1)
- BCAR3 (BCAR3 adaptor protein, NSP family member)
- KIAA0509
- CENPC (centromere protein C)
- GABBR2 (gamma-aminobutyric acid type B receptor subunit 2)
- CNOT4 (CCR4-NOT transcription complex subunit 4)
- ADGRE3 (adhesion G protein-coupled receptor E3)
- AMD1 (adenosylmethionine decarboxylase 1)
- CDC16 (cell division cycle 16)
- IL6ST (interleukin 6 cytokine family signal transducer)
- CAPN9 (calpain 9)
